Set: Mesna-755 mg/kg in Saline-Rat-Kidney-1d
Species: Rattus norvegicus
Database: Enrichr library DrugMatrix
Set type: genes differentially expressed in rat or human cells and tissues after a compound
Resource: https://ntp.niehs.nih.gov/drugmatrix/

Up-regulated or higher (344):
Aadat, Acaa2, Acadl, Acadm, Acsl3, Acsm2, Actl6a, Auh, Ahcy, Anapc2, Ankrd10, Ankrd13c, Anpep, Anxa1, Anxa5, Apoo, Arap1, Arf4, Arl6, Arl6ip5, Arl8a, Atp1b1, Atp5mc2, Atp6v0b, Babam2,
Bola1, Bola3, Bri3, Brk1, Brox, Btf3, C10h1orf35, C18h18orf32, C1h11orf58, C1qa, C1qc, C5h1orf210, Calm2, Calml4, Cbr4, Ccl6, Ccn2, Cct2, Cd302, Cdc50a, Cdk1, Cept1, Chchd3, Chpt1, Churc1,
Ciao2a, Cisd1, Clic5, Clk4, Cltrn, Cmbl, Cmpk1, Cnn3, Col4a5, Col6a3, Commd6, Cope, Cops4, Cox14, Cox5a, Cox7b, Cpeb4, Cryzl1, Cstb, Ctsh, Cul3, Cxcl12, Cxcl16, Cyb5b, Dcn,
Dcxr, Defb1, Dek, Derl1, Dhrs11, Dlat, Dnaja2, Dnajc15, Dnajc24, Dnpep, Dohh, Dstn, Dus1l, Dusp11, Eif2s1, Eif2s2, Eif4a1, Eif5, Emc10, Ephx2, Erlin1, Etnk1, Fam111a, Fam120a, Fam174a,
Fam76a, Flna, Fmc1, Furin, Fxyd2, G0s2, G3bp2, Galnt11, Ggh, Glrx3, Glyatl2, Gmfg, Gnpnat1, Gpx3, Gpx8, Grpel1, Gstm1, Gstp1, Gucy1b2, Guk1, Hadhb, Hao2, Hdac6, Hdip1, Heatr5b,
Herpud1, Hmgb1, Hnrnpm, Hopx, Hprt1, Hspa8, Hspe1, Ifngr1, Iftap, Igfbp5, Immt, Impact, Ing4, Inmt, Ints14, Itm2c, Itpa, Ivns1abp, Jade1, Kdelr2, Kgd4, Pnp, Krcc1, Lactb2, Lage3,
Lmcd1, LOC100125365, Lrig3, Lrpprc, Ltap1, Lypla1, Lyz2, Macroh2a1, Marchf6, Marcks, Mat2b, Mcee, Mcrip2, Memo1, Mgp, Mgst1, Mif, Mpc1, Mrpl14, Mrpl16, Mrpl32, Mrpl53, Mrpl9, Mrps23, Mrps33,
Mrps7, Mtmr6, Mtx2, Myh9, Nae1, Nap1l4, Nat8f3, Ncbp1, Ndfip1, Ndufb11, Ndufs6, Nedd4, Nfe2l2, Nit2, Nnt, Nop10, Npc2, Nptn, Nqo1, Nrep, Ntmt1, Ostf1, Papss1, Pbld1, Pcbp4,
Pck1, Pdcd2, Pdcd6ip, Pdgfc, Pef1, Per1, Pex39, Pfdn1, Pfdn5, Pgcka1, Phb2, Pitpnb, Plau, Plpbp, Pmpca, Polr2f, Polr2g, Pop5, Ppfia4, Ppfibp1, Ppm1f, Ppp1cb, Prodh2, Prps1, Psma2,
Psma5, Psma6, Psmb10, Psmb3, Psmb4, Psmb7, Psmc2, Psmd5, Psme1, Rab11a, Rab29, Rab5if, Rack1, Ran, Rap1gap, Rarres2, Rbis, Rbm3, Rbp1, Resf1, Retsat, Rexo2, RGD1561181, RGD1563521, RGD1564906,
Rhoc, Rin2, Rnaset2, Rpl10, Rpl13a, Rpl32, Rpl35a, Rpl39, Rps10, Rps15, Rps17, Rps19, Rps20, Rps3a, Rps6, Rps7-ps20, Rpsa, Rsl1d1, S100a16, S100a4, Samm50, Sar1b, Scoc, Scrn2, Selenof,
Selenop, Selenow, Sephs2, Septin2, Shmt2, Skic8, Slc25a45, Slc7a12, Slco1a1, Slco1a8, Snrnp27, Snx3, Snx5, Snx6, Sod1, Spcs3, Spp1, Ssr2, Strip1, Sub1, Sult1c2a, Taf11, Tagln2, Tarbp2, Tbca,
Tbce, Tceal9, Tcp1, Tfam, Thnsl2, Timm10, Timm13, Tmed2, Tmed7, Tmem14c, Tmem223, Tmem252, Tmem256, Tmlhe, Trappc2l, Tsc22d3, Tspan12, Tuba1b, Txn1, Tyrobp, Uba2, Ube2b, Ube2e2, Ubl3, Ugp2,
Umod, Uqcc2, Uqcrc2, Uqcrh, Urod, Use1, Uso1, Usp3, Utp3, Vps25, Vps29, Wdr13, Wtap, Yipf1, Yipf5, Yrdc, Ythdf3, Zfp36l2, Zfp638

Down-regulated or lower (256):
Abhd14b Acaa1b Acd Acox1 Acss2 Acta2 Adi1 Adora3 Agrn Agxt2 Aifm1 Ak3 Akr1a1 Akr7a3 Alas2 Aldh6a1 Amfr Apcs Apoe Arid2 Aspg Atp5f1a Atp5f1c Atp5f1d Atp5po
Atp6ap2 Bach1 Banf1 Bckdhb Bcr Brd2 Bsg C13h1orf115 C20h6orf136 Calm3 Camk2n1 Capn15 Cbs Cbx6 Cd63 Cd74 Cdc42 Cdk19 Chmp5 Cideb Cisd3 Clpx Coa5 Copb2 Copz1
Cotl1 Cox19 Cox7a2l Cpq Crym Cryz Csde1 Ctdsp1 Cxxc5 Cycs Dao Dgkg Dio1 Dmgdh Dpp4 Dpp7 Dpys Ece1 Eci3 Eef1g Eef2 Ehd1 Elovl1 Emc6 Epcam
Eps8 Erp29 Esd Espn Ethe1 Ezr Fahd1 Fam20c Fbln5 Fbp1 Fmo1 Fth1 G6pc1 Gabarap Gars1 Gc Gclc Gda Glb1 Glul Grhpr Gsta2 Gsta3 Gstt3 Haao
Hand1 Hbs1l Hexa Hibadh Hk1 Hmga2 Hmgn1 Hnrnpf Hoga1 Hrg Iah1 Ibsp Id2 Id3 Idh3g Igfbp3 Ilk Jup Kank1 Kcna2 Khk Klc2 Klk1b3 Kmo Krt7
Lamp1 Lamtor4 Ldha Ldhb Lhpp LOC690109 Lrpap1 Luc7l2 Lypla2 Maf Manba Me1 Mgat3 Mgll Mrfap1 Mrps12 Mrps16 Msmo1 Mtarc2 Mxd4 Naxe Ncln Ndrg1 Ndufa5 Ndufaf8
Ndufb5 Ndufb7 Ndufs7 Nedd8 Nipsnap1 Nit1 Nlgn2 Nme1 Nptxr Nr2f2 Odc1 Osgin1 Oxa1l Pabir1 Palm2akap2 Park7 Pccb Pdia3 Pdzk1ip1 Pecr Pgrmc1 Pkig Pklr Plbd2 Plpp3
Pnpla2 Pole4 Popdc2 Ppp2ca Ppp2r1b Prlr Prph Psat1 Psmc1 Psmc4 Psmc5 Psph Ptgds Pth2r PTHR1 Pttg1ip Puf60 Pxmp2 Pxmp4 Pyroxd2 Ren Rnasek Rpl6 Rps11 RT1-Da
Rtl8a Sdhb Sdhd Sert1 Sf3b2 Sft2d2 Slc17a5 Slc22a1 Slc22a12 Slc22a2 Slc25a10 Slc25a3 Slc25a30 Slc29a3 Slc37a4 Slc4a4 Slc6a8 Slc7a7 Smad5 Sparc Spp2 Srrm2 Srsf5 St3gal6 Stard7
Stat3 Stmp1 Dst Sumo3 Tacr1 Taldo1 Tcea3 Tmbim6 Tmem183a Tmem50b Tnc Tns1 Tor1aip1 Tprg1l Tpt1 Trak1 Trim28 Tsc22d1 Tsc22d4 Tst Tubb4b Upb1 Wbp1l Wbp2 Wdfy1
Wdr83os Xylb Ybx3 Zbtb7a Zeb1 Zfp36l1
